Organism: Rattus norvegicus
Source: Enrichr library DrugMatrix
Set type: genes differentially expressed in rat or human cells and tissues after a compound
Resource: https://ntp.niehs.nih.gov/drugmatrix/

Up-regulated or higher (309):
Tmem223, Pnrc1, Ccl6, Raly, C4bpb, Psmc2, Hp, Stx4, Alad, Tmem14c, Napa, Tm4sf4, Tcea3, Vnn1, Acsl3, Nudt7, Itih4, Agt, LOC120102456, Rpl13a, Gk, Atp5f1c, Cd74, Anxa5, Haao,
Hsd17b6, Stradb, Lrpprc, Stard10, Orm1, Calm2, Cpt1b, Ndufb8, G0s2, Mrpl11, Serpina3n, Ptpa, Abcd3, Itm2c, Cth, Sar1b, Acadm, Acy1, Acox1, Tmem134, Tst, Xylb, Glul, Fbp1, Acadl,
Plbd1, Tagln2, RGD1564906, Banf1, Hspa8, Pex11a, Exosc4, Enc1, Jagn1, Prelid1, Pacc1, Psmb9, Acadvl, Wbp2, Ssr2, Pnpla2, Hadh, Tars1, Psme1, Lrp1, Phb2, Mrpl16, Slc25a20, Hacl1, Rab11a,
Rps11, Taldo1, Decr1, Psmd11, Swi5, Sorbs1, Vps29, Pdia5, Bsg, Cyp1a2, Ndufs2, Adh1c, Retsat, Phlda3, Asgr1, Rarres2, Psmb10, Ephx2, Mpst, Akr1d1, Nherf1, Use1, Chpt1, Aig1, Rbis,
Psme2, Pdlim1, Pts, Pkdcc, Acaa2, Fndc3b, Ints14, Sod2, Trim28, Naxe, Snrpel1, Aldh3a2, Cxcl16, Gamt, Rpl29, Cp, Vegfa, Hspe1, Sft2d2, Slc22a18, Fgb, Col18a1, Ahcy, Clpx, Furin,
A2m, Tmem150a, Sumo3, Yars1, Lhpp, Acaa1b, Cr1l, Ndufa3, C13h1orf115, C9, Galnt2, Rps6, Gars1, Fbxw5, Nr1h4, Rmnd5a, Tm9sf2, Emc10, Tmed9, Nipsnap3a, Ube2l6, Cox5a, Ces1c, Chkb, Aph1a,
Smox, Rab17, Cpt1a, Snx3, Psmb7, Nlgn2, Nr0b2, Cidea, C4bpa, Eci3, Cd36, Tmem147, Smpd1, Mlycd, Cmbl, Nop53, Rpl32, Cdh17, Rps17, Atp5mc3, Rpl39, Vmp1, Acads, Cops4, Plbd2,
Cxxc5, Apoe, C1qb, Uqcrh, Mif, Tgm2, Khk, Wdr83os, Grpel1, C1qc, Srrm2, Esam, Tmem41a, Atp5mc1, Stt3b, Tceal8, Slc22a7, Jtb, Plcg1, Ehhadh, Acsl1, Cyp2c22, Acp2, Psmc4, Rnf130,
Pgrmc2, Crot, Abcb11, Acat1, Slc34a2, Atp5mf, Arap1, Btbd2, Grhpr, Akt1, Rhoc, Rad23b, Cnih4, Dynll1, Cycs, Rps7-ps20, Atp5po, Flna, Rpl10, Rpl12, Ugt2b15, Eif4e2, RGD1565157, Rps19, Rbp1,
Fcgrt, Mgmt, Osgin1, Abcc6, Anapc2, Sptbn1, Ybx1, Mbd3, Irak1, Urah, Prdx2, Echdc2, Fuca1, Ei24, Rnaset2, Cyp2c6, Fth1, Samm50, LOC364802, Ephx1, Rnf139, Lsr, Cyb5a, Rmi1, Akr1a1,
Larp7, Eif4a1, Ak3, Crat, Pdk4, Eif4ebp1, Gstt3, Slc27a2, Nipsnap1, Esd, Cisd3, Stap2, Sod1, Tmem97, Baat, Eef2, Dhrs3, Rps15, Selenbp1, Kdelr2, Odc1, Mat1a, Rps10, Hnrnpm, RT1-Da,
Rtcb, Ca3, Shfl, Psmb3, Bcap31, Cfl1, Tmem98, Etfb, Cox7b, Coq3, Slc39a4, Ppcs, C1qa, Ctdsp1, Smad5, Adtrp, Csrp1, Bola3, Timm23, Fabp1, Psmc1, Pdia3, Mtarc1, Cideb, Glod5,
Dgat2, Fmo5, Serpina11, Dnpep, Arpin, Gsta2, Anpep, Fads1, Tmem256

Down-regulated or lower (291):
Ugdh, Hsd3b7, Txn1, Psmd4, Lman1, Ppa1, Wdr12, Timm8a1, Hip1r, Sqor, Zfand6, Dsp, Adora3, Tacr1, Gpx2, Arl2bp, Tes, Srxn1, Adss2, Cdkn1a, Stat3, Dstn, Ube2b, Ptgr1, Dync1li2,
Zranb2, Rsad2, Dpp4, Hikeshi, Pabir1, Hprt1, Tbca, Hspa5, Mpc1, Acta2, Bri3, Ninj1, Tor1aip1, P4hb, Ran, Trnt1, Dohh, C17h6orf62-ps1, Mkln1, Tubb5, Rpl10a, Cdh1, Depp1, Mat2b, Hmgn1,
Tsc22d1, Atp5f1d, Hbp1, Mogs, Prdx1, Pecr, Serpina3c, Myadm, Lyplal1, Mrps5, Msmo1, Isca2, Zfc3h1, Dio3, Ubqln1, Fetub, Cav1, Apoa2, Anapc5, HIAT1, Cnot7, Zwint, Dus1l, Vdac2, Anp32a,
Spp2, Wdr1, Sec11a, Slc2a1, Chmp5, Nop58, Hmox1, Tceal9, Cnppd1, Akr1b15, Clcc1, Pmpca, Tagln, Slc25a3, Sec11c, Yae1, Mapk6, Ifrd1, Trappc13, Hnrnpa1, Zfp36l1, Snx5, Pgrmc1, Pawr, Tmed7,
Atf3, Cks2, Lypla2, Cnp, Atosb, Abcf1, Nae1, Comt, Prkag1, Rpsa, Pelo, Cops9, Ldha, Tpp1, Rnh1, Sec22b, Trir, Fkbp1a, Psma6, Hrg, Ostf1, Fbxo7, Skap2, Itih3, Bag3,
Alcam, Atp6ap2, Eif2s1, Ammecr1l, S100a16, Arhgef12, Puf60, Cavin3, Htra1, Plk2, Arl8b, Cdc50a, Bckdhb, Tmem205, Atp6v0b, Polr2g, Hnrnpf, RGD1309362, Ndrg1, Gabarap, Vdac3, RGD1561181, Ctsf, Litaf, Ccn2,
Ybx3, Cox17, Aldh16a1, Oser1, Babam2, Lcat, Dnaja2, Nap1l4, Ibsp, Minpp1, Nptxr, Ddx6, Emc3, Eif3a, Gc, Rab11fip5, Picalm, Rnf10, Ldhal1, Mrfap1, Serpind1, Rack1, Rpl6, Gbe1, Arl6ip5,
Arf4, Ndufb11, Gnb1, Sert1, Pdlim5, Gadd45a, Serp1, Vtn, Pon1, Pum3, Ttc1, Prps1, Eif2s2, Ywhah, Cdc42, Mtpn, Clu, Psma4, Klc1, Nit1, Cisd1, Manba, Bag2, Hspb8, Rrp7a,
Dars1, Npm1, Dst, Btf3, Cdr2, Vps36, Alb, Ergic1, Acta1, Sdcbp, Canx, Pdk1, Selenow, Rbbp7, Slc35e3, Enpp3, Cbfb, Pigr, Cyp51, Slc3a2, Epcam, Txndc12, Srd5a1, Stk10, Ptprj,
Smim14, Mrpl45, Slc16a3, C3, Pgk1, Havcr1, Dot1l, Zfx, Dync1i2, Ugp2, Selenop, Uso1, Tcp1, Gstp1, Eif5, Bcas2, Rps20, Apoo, Rnf128, Kcna2, Snw1, Araf, Sorbs2, Tdrd7, Rpl23,
Cstb, Ppp3ca, Slc40a1, Prdx4, Slc35f5, Cxcl9, Sult1e1, Ppp2cb, Map2k1, Klf6, Mecp2, Lcn2, Dnajb9, Psmd2, Apcs, Ttc19, Adm, Bzw1, Nme2, Wdfy1, Ppm1b, Usp18, Ap3m1, Sc5d, Rras2,
Thada, Abhd2, Pgap6, Avpr1a, Ccng1, Fyttd1, Atic, Magt1, Pgam1, Anp32e, Plaa, Nfe2l2, Cib1, Mal2, Pnp, Eef1b2

Set: Clofibrate-500 uM in DMSO-Rat-Primary rat hepatocytes-0.67d
